# NRIP1

Organism: Homo sapiens
Source: CM4AI KOLF21J CRISPRi Gene Perturbation Atlas, Harmonizome

Up-regulated genes (235):
ACOX2, ACRBP, ADAD2, ADGRE3, ADGRV1, ADRB1, AKNAD1, ALDOB, ALX1, ANKRD40CL, ANKRD53, ANO4, ANXA10, APOA5, APOBEC3A, APOH, APOL1, ARFGEF3, ARHGAP20, ARL5C, ARMC7, ASB5, ASCL3, ASTN1, ATP2B3,
ATP6V0A2, ATP6V0D2, AUH, BEND4, BNC1, BORA, BRDT, C11orf16, C11orf86, C20orf202, C8orf74, CARD14, CATIP, CCDC191, CD6, CELF3, CFAP126, CIMIP6, CLCN1, CLEC1A, CLIC5, CMKLR1, CNTFR, COL11A1, COL22A1,
COQ7, CRYBA1, CYS1, CYTH4, CYYR1, DAO, DEGS1, DNAI7, DRC5, DSG2, EGLN3, EPGN, EXOC3L1, EZHIP, F13B, FAAH2, FADS6, FAM110C, FBXO39, FBXO47, FER1L6, FLYWCH2, FMR1NB, FOXM1, FOXN4,
GALNTL5, GBA3, GC, GFI1B, GFRAL, GJB4, GJD3, GLRA3, GNLY, GP1BB, GPR183, GREP1, GRIA2, GRIN2C, GTF2IRD2, GUCY1A1, H2AC12, H4C1, HAMP, HAPLN2, HCLS1, HIC1, HKDC1, HPSE, HSD17B13,
HTD2, HTR1E, IFI27, IFIT1, IFNE, IGFBP7, IL6, INPP5F, INSM1, IRX3, IRX5, ISL1, KAZALD1, KCMF1, KCNE2, KCNF1, KCNH2, KCNJ11, KHDC3L, KLRG1, KRT222, KRTAP13-4, KRTAP5-11, KY, KYNU,
LATS1, LDOC1, LECT2, LEO1, LGALS4, LIPG, LRRC31, LRRC32, LRRC55, LRRC8A, LSM6, MAPK1, MFSD12, MIA, MPL, MRPL49, MSH2, MUC22, MYF6, MYH6, NAT16, NEUROD2, NPIPB15, NR5A1, NRL,
NRP1, NTN5, NTRK1, OR13A1, OR1B1, OR56A3, OR56B2, OR6B1, OR6C74, OR9Q1, PCDH12, PCDHGA2, PDCL, PIH1D1, PKD2L1, PLEKHS1, PLSCR4, PRKRIP1, PTGFR, PTH2R, PTPN22, PUS10, RAB44, RAI2, RASGRP4,
RASL10A, RBL1, RELCH, RERE, RGPD5, RGS4, RNF224, SAMD15, SCGN, SCML2, SELENOO, SETD1A, SH3TC2, SLC22A25, SLC30A4, SLC39A4, SLC7A2, SLCO1C1, SLFN13, SMIM9, SOX30, SPEM1, SPMAP2L, SPX, SS18L1,
SSMEM1, STOML1, SUSD2, TBC1D3L, TCEA3, TFF3, TGFBR2, TIMD4, TMCO1, TMEM102, TMEM198, TMPRSS13, TMPRSS7, TPP2, TRIM55, TRPC3, TSPAN9, TTC7A, TUBB8, UGT2B4, UROC1, VCAM1, VWA3A, VWA3B, WNT10B,
YJU2B, ZMYND10, ZNF260, ZNF354A, ZNF524, ZNF679, ZNF708, ZNF846, ZNG1C, ZSWIM3
